Organism: Mus musculus
Source: Enrichr library RummaGEO DrugPerturbations 2025
Set type: genes differentially expressed after treatment with a drug or compound
Resource: https://rummageo.com/

Up-regulated or higher (342):
Gabrd, Kif11, Or4p4, Tmem50a, Saxo2, Arg2, Rpl26, Pop1, Exo1, Plk1, Tomt, Cbr3, Cep72, Rad21, Prr11, Ckap2, Xrcc6, Allc, Gnat1, Eri2, Fancb, Asb17, Kif20a, Dhx9, Cdca8,
Mis12, Cdkn1a, Cdca3, Slco1c1, Rad51ap1, Tekt4, Birc5, Mastl, Kpna2, Bub1b, Atp6v0e2, Mmp21, Cmklr2, Cytip, Eif3j1, Kif18a, Pak5, Armc10, Cwh43, Stil, Slc17a3, Ska3, Elavl2, Asprv1, Arl5a,
Hmmr, Lgr6, Nrg1, Slco5a1, Fbxo36, Oscar, Gdap1, Zfp422, Nek2, Rbm3, C8b, Adgrf4, H3-3B, Lrp8, Chst9, Clgn, Rnf17, Prkag3, Or52h1, Thoc3, Tro, Apoa2, Dlgap5, Blm, Cplane2,
Ovgp1, Mri1, Rps7, Cblc, Nln, Folr1, Arl6ip1, Sgo1, Map4k1, Ucp1, Bora, Kctd13, Mbtd1, Aipl1, Ank, Nup107, Eno4, Col25a1, Rnps1, Saxo6, Cdca4, Etaa1, Cnot8, Rps18, Med8,
Srsf10, Knstrn, Cdc25c, Mki67, Capza1, Enpp2, Cenpf, SGO2, Apoc2, Hhip, Slc15a2, Cdkn3, Nmur2, Map2, Reep4, Mat2a, Corin, Rgs2, Cdca2, Fer1l6, Tuba1c, Glt1d1, Wfdc8, Ect2, Msantd1,
Hp1bp3, Amdhd1, Dcp2, Ppil1, Ccna2, Rad18, Mad2l1, Sstr5, Prlhr, Brca2, Vwa3b, Ncapg2, Cdk1, Ahcy, Lyrm4, Hnrnpa1, Hmgn2, Clns1a, Mucl3, Zmym1, Slc24a5, Eny2, Nr4a2, Coil, Gabrb2,
Snx4, Tshz3, Ncapd2, Kif14, Adarb2, Ska2, Kif22, Alkbh3, Efcab11, Mcmdc2, Fam13a, Cdc20, Dazl, Nup35, Ywhaz, Abcb11, Rexo2, Hjurp, Rpl3, Srsf3, Ccdc112, Gtse1, Exosc9, Ccp110, Mroh2a,
Pop4, Spag5, Tmc7, Tmem181a, Capn9, H6pd, Lancl1, Sack1c, Plk4, Jakmip2, Rtl4, Egln3, Hmgb1, Got1l1, C1qtnf6, Gpatch4, Cfap52, Timm17a, Ccne1, Ly6g6f, Tgm7, Ttc9c, Cks2, Serpina9, H1f0,
Zfp46, Tacc3, Rims2, Tbx22, Pygl, Bend6, Apobec2, Prmt5, Baalc, Gpc5, Zic4, Pgpep1l, Psmb5, Kazald1, Drc3, Eps8l1, Mrpl48, Pla2g2c, Ccnb3, Nrbf2, Nyap2, Tuba1a, Kif2c, Mis18bp1, Syngr4, Rer1,
Trpc3, Arhgef39, Gmpr, Trim59, Colec11, Ccl27a, Cpsf3, Crhbp, Cpsf4l, Aspm, Pdxdc1, Pate2, Gapdh, Racgap1, Cops3, Plcl1, Exoc3, Uchl1, Dbf4, Myo7a, Spdl1, Nucks1, Glb1l, Ccng2, Maged2,
Baat, Adamdec1, Ncapg, Ccn6, Tmem260, Ccdc34, Stpg1, Alx1, Depdc1a, Ublcp1, Cabyr, Azgp1, Enpp6, Zbed4, Ccdc110, Dlgap1, Zfp473, Phb1, Mtfr2, Pfkfb1, KIF4A, Pcdhb14, Ndc80, Kif20b, Csnk1g3,
KIAA2012, Rab6b, Napepld, Scn1a, Slc25a51, Hdc, Lyrm7, Shcbp1l, Klhl9, Iah1, Cenpe, G2e3, Hnrnpa2b1, Pnma8a, Tdg, Ndufa12, Ppfia4, Mrpl35, Slc4a9, Bub3, Grep1, Hmga1, Ccdc148, Ccdc77, Erg28,
Ank2, Eme1, Mrpl27, Psmc6, Zfand4, Melk, Psmd9, Brdt, Aurka, Hspb6, Lrtm3, Nup88, Parpbp, Rpl21, Senp1, Kif18b, Rps2, Cenpl, S100z, Rps3a1, Lmntd1, Thumpd1, Scml2, Brd9, Qsox1,
Thap12, Uqcc6, Zfp41, Haus6, Faap20, Btf3l4, Anapc15, Cenpa, Mrap2, Acadl, Hdac1, Ccnb1, Nup50, Vbp1, Nudcd2, Cenpc1

Down-regulated or lower (454):
Acaa1a, Acap1, Acod1, Acvr1, Adamts5, Adamts8, Adgrf3, Adgrg5, Adgrg7, Adh4, Adora1, Adra2b, Alad, Alox5ap, Amotl1, Amotl2, Ankrd1, Anxa11, Ap3d1, Apeh, Aplnr, Arb2a, Arhgap24, Arhgap30, Atp2a3,
Atp8b4, B2m, B4galt1, Bak1, Barx2, Batf, Batf2, Bcl11a, Bdh2, Blnk, Bmp10, Bst2, Btbd19, Btbd9, Btla, Btnl2, C1qa, C1qtnf5, C1s1, Ca13, Cacng6, Capg, Capn5, Card11, Cars2,
Casr, Catsper3, Ccdc194, Ccdc68, Ccdc71, Ccl2, Ccl22, Ccn5, Ccnb1ip1, Ccnd1, Ccnd3, Ccr1, Ccr2, Ccr6, Ccr7, Cd180, Cd27, Cd300lf, Cd52, Cd6, Cd74, Cdc50b, Cdkn2b, Cep15, Cfap206,
Cfb, Ch25h, Chchd10, Ciita, Cimap2, Cish, Cited2, Cited4, Cldn5, Clec3b, Clec5a, Cmtm3, Cnn2, Cnot10, Colec12, Colq, Coq5, Cort, Cox18, Cpz, Creg2, Crtap, Cry1, Crym, Cst7,
Ctsw, Cxcl14, Cxcl17, Cygb, Cyp26c1, Cyp2u1, Cysltr1, Dag1, Dclk3, Dcstamp, Dgat2, Dhx30, Dhx58, Dkk2, Dkk3, Dmrtb1, Dnajc1, Dock3, Dok4, Duox1, Duoxa1, Dusp26, Emx2, Eng, Ephb1,
Ephx3, Esyt1, Evi2a, Fbxl2, FCGR1A, Ffar4, Fgr, Fhod3, Flt3, Flt3l, Fpr2, Fth1, Fxyd5, Gabrr2, Galnt11, Gapt, Gas6, Gatm, Gimap4, Gipr, Gli2, Glo1, Gna14, Gnai2, Gorasp1,
Gpat3, Gpr18, Gpr82, Gpr84, Gpx1, Gpx8, Gsap, Gypc, H2ac1, Habp4, Hal, Hapln3, Hcar1, Hddc3, Hdhd3, Hebp1, Helz2, Hemk1, Herc6, HLA-DMB, HLA-DOB, HLA-DQA1, Hoxd9, Htr7, Htra3,
Ica1l, Icam1, IFI27L2, Ifi35, Ifi44l, Ifit2, Ifrd2, Igf2bp1, Igfbp4, Il12b, Il12rb2, Il1rn, Il27ra, Il2rg, Impdh2, Inpp4a, Ip6k1, Irf7, Irf9, Isg15, Itgb7, Itih1, Itln1, Jaml, Jchain,
Klhl26, Klhl33, Klrk1, Kmo, Ky, Kynu, Laptm5, Larp1b, Ldlrap1, Lgals9, Lgr4, Lif, Lpar6, Lpxn, Lrmda, Lrrc55, Lsmem2, Lsp1, Lta, Ltb, Ltbp3, Ltc4s, Ltf, Madcam1, Mall,
Man1a, Man2a1, Masp2, Mcoln2, Meiob, Metrnl, Mgll, Milr1, Mkx, Mlana, Mmp14, MMP23B, Morn4, Mov10, Mreg, Mtmr11, Mtnap1, Mvp, Mx1, Mxra7, Mxra8, Myo18b, Myo1d, Nacc2, Napsa,
Ncf4, Nckipsd, Ncr1, Nes, Nfkbie, Nicn1, Nkd2, Nlrc5, Nme6, Noc2l, Nos2, Nos3, Npr1, Npw, Nudt9, Oas3, Oaz2, OR12D3, Or2w1, Or52d1, Orai1, P2ry2, P3h1, P4ha3, Pamr1,
Parp12, Parp3, Pcdh19, Pced1a, Pdlim2, Per3, Pfkfb4, Pgbd1, Pglyrp1, Phactr4, Pianp, Pigv, Pik3ap1, Pak1, Pkn3, Pla2g15, Pla2g4e, Plac8, Plbd1, Pld4, Plekho2, Plxdc1, Podnl1, Ppp1r3b, Ppp1r9b,
Ppp2r2b, Prdm9, Prm2, Procr, Prrx2, Cap1, Psma1, Psmb8, Tep1, Ptgfrn, Pth1r, Ptpn7, Ptprm, Ptpro, Pttg1, Ptx3, Pyroxd2, Pyy, Qars1, Rab43, Rarres2, Rasa4, Rbm6, Rccd1, Rem1,
Rergl, Rgs18, Rgs4, Rhbdl2, Rhov, Rigi, Rimkla, Ripk3, Rnase6, Rnf123, Zfp36, Rnf151, Rnft1, Rrp9, Rsrp1, Rtn4, Rtp4, Rusc1, Rwdd3, Ryk, S100a16, S100a4, S100a6, S100a9, S100b,
Sall1, Samd9l, Scimp, Sdsl, Sell, Sema3b, Sh3d19, Sh3gl3, Shisa5, Six1, Slamf8, Slc14a1, Slc22a23, Slc25a29, Slc25a38, Slc26a1, Slc26a6, Slc49a3, Lat2, Slco3a1, Sltm, Smco1, Smim41, Socs2, Sparcl1,
Spry4, Stat1, Stat2, Steap3, Stim1, Sting1, Stra6, Stx4a, Sycp1, Syn2, Syne4, Synj2, Tagap, Tap1, Tap2, Tbc1d22b, Tbc1d8, Tbx3, Tdo2, Tdrd3, Tdrd9, Tekt3, Tex264, Tgfbi, Tifab,
Tigit, Tjp2, Tlcd2, Tlr9, Tmem106a, Tmem115, Tmem119, Tmem150a, Tmem273, Tmem45a, Tmod4, Tnf, Tnfrsf13b, Tnfsf18, Tnfsf8, Tnip1, Tnip3, Tnk1, Trabd2b, Traf1, Treml2, Trex1, Trim25, Trim26, Tsen2,
Tsga10, Tshz2, Tspan11, Tspan8, Tspo, Uba7, Uqcrc1, Usp18, Usp19, Vamp4, Vegfa, Vnn1, Vps37c, Vstm4, Wdcp, Wdr72, Xaf1, Xcr1, Xylb, Yap1, Zfp36l1, Zfp57, Zfp69, Zhx2, Zic1,
Zmynd10, ZNF605, Znfx1, Zswim5

Gene list: GSE102598 1 V 2 NMDA MOUSE
Study: GSE102598
